Organism: Homo sapiens
Source: Enrichr library Drug Perturbations from GEO
Set type: genes differentially expressed after treatment with a drug or compound
Resource: http://www.ncbi.nlm.nih.gov/geo/

Up-regulated or higher (261):
MIRLET7D, DTWD1, ZFP90, CUL5, VLDLR-AS1, LOC100131581, SPDYE2B, SNORD116-21, ZNF665, SPDYE7P, ERO1B, CDR1, CFHR2, MAS1, PAPPA-AS1, ETAA1, KLHL4, DEPDC4, USP47, USP26, NCOR2, DGKA, OCLM, GPR22, CDC14B,
SLF1, ANKRD42, SUPT20HL2, KRAS, RPS6KA6, MYO6, MIR29C, PLEKHA3, FLJ45825, ANKRD20A12P, ZNF204P, KLHL8, C4orf33, HIPK3, MIR2110, HTN3, RALGPS2, EBLN2, ACBD7, EIF4E3, ANO5, RTKN2, HSP90AA6P, SEMA6A, MIR224,
DDX60L, AMY2B, BRMS1L, SYCP2, ODF2L, SESN3, XCL2, UBE2Q2, ARRDC4, BCLAF3, DRAM1, ADAM22, SPDYE2, DNAPTP3, HBP1, DNAJA2, CROT, PTMS, ANP32E, ANKRD20A2P, SEPSECS, LOC400590, GCA, ACTR6, CEP19,
ZNF615, SNORD59B, CNTNAP3B, PDCL, DENND2C, LPAR6, CDK19, VPS50, ZNHIT6, CPEB2, AKAP7, IFTAP, SPDYE6, UBE2M, HOMER1, RB1CC1, LOC646358, ARHGAP42, SNORA29, NR1D2, ZNF879, EVI5, NIPSNAP3A, UIMC1, ACVR2A,
SPTLC2, HYLS1, NKAPD1, RCN1, CARD6, STK35, PTPN21, OTOGL, ZRANB1, RNF133, TBC1D8B, DMXL1, FAM86C1P, CLK2P1, ZNF841, DCUN1D1, NR3C1, TTK, FSD2, ANKRA2, SNORD115-2, MALAT1, SKIL, SAMD9, GOLGA6B,
SESN1, MIR186, XPC, CASD1, ZNF654, DZIP3, SUCNR1, CEP170P1, SWT1, RPGRIP1L, ERCC5, CDON, BTBD8, DNAJC13, CPSF4L, ROCK1, AFG2B, SPDYE1, SPDYE5, SLC33A1, C6orf62, FAM177A1, SREK1IP1, USP9Y, MIRLET7C,
MYLIP, SNORD115-25, PLXNB2, MIDEAS, MAP3K2, MYEF2, SNORD20, KIF20B, CYLD, ARMCX3, KANSL1L, AGL, IFT74, ZNF626, ZNF805, NAPEPLD, CRYBG3, BMPR1A, CTSO, CCDC18, CREBZF, FAS, RAD17, SLC46A3, ZNF252P,
TP53INP1, RNF19B, HELQ, NAP1L2, ZNF443, GAS6-AS1, SLC10A5, RAP1A, ANKRD36BP1, ZNF845, MRPL44, CALCRL, TIGAR, C18orf54, TPT1-AS1, GNGT1, TBC1D5, COL5A2, CD36, RASA1, G2E3, ZNF28, PDCD4, MRE11, ARL13A,
LOC645752, ADCY10P1, SUGT1P1, KCTD18, BPNT2, CATSPERB, DORIP1, CFAP126, TMEM87A, APC, ZFYVE9, TMEM65, PCDHB8, OPN1MW, LOC100129395, GADD45A, PGM3, BTG2, AHCTF1, SNORD115-14, PLGLB1, ZNF562, LOC284788, SNORD50B, ZNF322,
ZNF701, TOP2B, ATOSA, IFIH1, MIB1, CYB5R4, PIH1D2, FERMT1, SLC35A3, DCP1B, SPDYE8, KDM5B, NOL7, LOC646214, LOC100506990, TAS2R20, PIK3CA, SNORD102, MIR10A, ZNF780A, GAFA3, MED4, IL2, ZNF675, SHC4,
IFT80, VPS26A, DSC3, ASCC3, JMY, MICU2, PPP4R2, LINC00216, DNAJC10, APPBP2, KPNA5

Down-regulated or lower (339):
SNORD32A, H2AC20, NOP10, EEF1E1, H3C7, TMEM258, MIR30C2, SOD1, SCARNA16, PSMB6, GCRG224, MRPL50, COXFA4, RNU2-1, CXCL8, SCARNA12, SNORD33, SNORD94, LRRC59, WNT10B, SNORD5, RNU4ATAC, SNORD34, H3C1, H1-5,
DMAC1, CRIPTO3, MFSD12, MMP8, PSMA4, SCARNA5, ASB8, MRPS18B, SNORD4B, HPCAL1, ORMDL2, UQCR11, SNORD68, RPS13, RPL29, RAET1L, H4C4, MT2A, EOLA2, PTCH2, SNRPB2, ELOF1, CCN1, RPL34-DT, NDUFAF4,
SNORD83B, ATP5F1EP2, SNORA13, MED31, LAMTOR5, SNORA9, NPM3, TMEM170A, H3C12, SCARNA23, ATP5ME, MT1JP, VTRNA1-1, TIMM10, CFAP141, S100A6, DPM3, SCARNA6, SNORA74A, SEC61G, SMIM7, UQCR10, RABL3, SNORD13P2, SNORD82,
TIMM8A, SNORD116-11, FAU, RPS25, RNU5D-1, H2AC8, MRPL53, UBE2T, SNU13, SNORD25, SNORA56, MT1G, RPS28, SNORA71D, ACP1, SDHD, ATP5MJ, SS18L2, ATP5MK, MIR1307, DCTPP1, SNORA23, ATP6AP1, UFM1, SCARNA8,
SNORA10, MEA1, POLR2J2, H4C12, HIGD2A, DEFB1, OR4D10, NAA38, RNU5E-1, SNORA14A, RPS27, MTX1, SNORD46, ZNHIT3, MIR15A, SNORA4, SF3B5, COX7A2L, RPL13AP20, SNORD116-9, H2AC25, ATP5MG, MT1A, RPLP1, SNORD109A,
SNORA57, MAP1LC3B2, H2AC6, SNORD116-5, CXCL1, SPACA5B, PRLHR, DPY30, SNORD45A, TMEM161A, SCARNA13, PSME2, POLR2J3, SNORD24, TIMM8B, TMEM109, NDUFA3, SNORD12C, SNORD3D, SNORD15A, CKS2, YDJC, OR6C76, ZNF578, SLPI,
SNORA24, DOK5, BHLHA9, COX6B1, SNORD26, JUNB, SNRPD2, H2AC16, PFDN5, RPL24, MIR181B1, SNORD116-29, RMRP, RPL27, CYTOR, HSPB1, SNORD1C, FRG1BP, PSMB5, SNORD49B, RNU1-3, SNORD116-6, GPX8, SNORA37, OR2L8,
ZNF667-AS1, SNORA65, SNORA52, SNORA22, BCAP31, H2AC18, SCARNA10, SNORA64, RNU5A-1, GNG5, H2BC13, SNORD105, MRPL33, GUCD1, SNORD32B, TRIM50, SNORD116-20, SCARNA1, TMEM256, LSM2, SNORD104, H2BC9, H4C15, H3C13, SNORA49,
STAG3L4, COMMD2, SCARNA22, SNORD116-26, SNORA8, H2BC12L, SNORD116-23, ATP5F1E, SNORA28, NPC2, FLJ44896, AGTRAP, RPS18P9, EIF3K, RPL39, MPDU1, RPS26, IKBKG, SNORD13, GOT1L1, SNORA16A, SNORD95, NDUFB4, SNORA50A, LOC727924,
DBI, LOC101928751, GTF2H5, SNORA7B, ARRDC1-AS1, VTRNA1-3, SNORA38B, SNORD14C, ISOC2, HILPDA, SNORD74, MIR25, DPPA3P2, H3C10, H2AC7, SNORA1, SNORD116-24, EXOSC4, PAGE2B, RNU5B-1, APRT, SNORD116-25, RNU4-2, DUSP1, TNFRSF12A,
SYS1-DBNDD2, SNORD116-15, H2AC4, RPPH1, S100P, NDUFA2, SNORD60, COX17, RNU4-1, MRPS24, COX5B, SNORD35A, PHB1, MIF, KCNE4, H2AC13, RPL36, CCN2, SNORD116-4, ZNF487, VTRNA1-2, SNORD29, SNORA71A, POLR2L, SNORA3A,
COX7A2, SNORA80E, PHF5A, MGST3, TNP1, SNORD116-1, H1-3, EIF4A2, H4C14, RPL36AL, SNORA59A, SNORA21, SNORD41, DEFB136, RAB20, RBX1, ELOB, SNORA68, MRPL20, SNORD76, NDUFS3, SNORD51, GOLGA2P9, SNORA48, CISD2,
SCARNA4, POP4, MLNR, H1-2, SNORD13P3, UQCRH, DNASE1L3, COX7B, GGCT, CKS1B, COX6C, UBA52, CD151, RNU5F-1, H4C2, EEF1B2, ZFP36, RNU1-28P, FSTL3, HSPA1B, CRSP8P, SNORA41, COX6A1, ARPC3, RPS24,
SNORA20, SNORA75, SEC61B, H2AC12, LGALS1, H2BC14, PCDHB4, TMX2, PTTG1, RNU11, SNORA71C, SNORD55, IER3, DUSP6

Gene list: cisplatin DB00515 human GSE42172 sample 3096
Study: GSE42172
